Organism: Homo sapiens
Source: Harmonizome dataset Tahoe Therapeutics Tahoe 100M Perturbation Atlas
Set type: drug perturbation
Association: gene-drug perturbation associations by differential expression of gene following drug perturbation
Measurement: gene expression by RNA-seq

Increased expression (100):
PABPC1 HSP90AB1 PEG10 VIM HNRNPA2B1 NPM1 MACF1 ENO1 ACTG1 RPS12 PCBP2 ARL6IP1 EIF3A HSPD1 CANX TPR APP ERO1A MYH9 HSP90AA1 ITGB1 SF3B2 USP9X H1-0 RPL4
SERPINE1 MED13L SLC38A2 CALR HNRNPM COL11A1 TRIO QKI AHNAK CSDE1 APLP2 CLTC YBX1 ACSL3 CDK6 CCT5 LMAN1 SSB TMSB4X IGF2 NFKBIA COL5A2 ACTR2 SUPT5H SET
NAP1L1 MT2A DNAJC5 EPRS1 RYBP THBS1 ZC3H11A XPO1 ATP6V1A ANP32B NRDC TXNRD1 TAF1D RPL3 PARD3 PGK1 MYL6 SERPINA1 NAMPT SPTBN1 CKAP5 NCKAP1 P4HA1 HADHA FXR1
RAD23B CLIC4 TPM3 MYOF ATP5F1A MARCKS MATR3 RPL17-C18orf32 HECTD1 GARS1 PDS5B SETD5 LIMS1 VAPA DDX1 LRPPRC KPNB1 KPNA2 POTEF PCLO RPS4Y1 CALU ADAM9 ABI2 SCAF11

Decreased expression (100):
- IMMP2L (inner mitochondrial membrane peptidase subunit 2)
- ERBB4 (erb-b2 receptor tyrosine kinase 4)
- ROBO1 (roundabout guidance receptor 1)
- ADGRL2 (adhesion G protein-coupled receptor L2)
- CDH6 (cadherin 6)
- PLPP1 (phospholipid phosphatase 1)
- ITGAV (integrin subunit alpha V)
- SPAG9 (sperm associated antigen 9)
- CDH10 (cadherin 10)
- CADM2 (cell adhesion molecule 2)
- HCN1 (hyperpolarization activated cyclic nucleotide gated potassium channel 1)
- TENM3 (teneurin transmembrane protein 3)
- BACH2 (BACH transcriptional regulator 2)
- ZC3HAV1 (zinc finger CCCH-type containing, antiviral 1)
- SRP54 (signal recognition particle 54)
- HS3ST5 (heparan sulfate-glucosamine 3-sulfotransferase 5)
- GAPDH (glyceraldehyde-3-phosphate dehydrogenase)
- PTMA (prothymosin alpha)
- PHIP (PHIP subunit of CUL4-Ring ligase complex)
- HSPA5 (heat shock protein family A (Hsp70) member 5)
- RALGAPA1 (Ral GTPase activating protein catalytic subunit alpha 1)
- NRG1 (neuregulin 1)
- RAD51B (RAD51 paralog B)
- ADGRL3 (adhesion G protein-coupled receptor L3)
- TTC28 (tetratricopeptide repeat domain 28)
- TMSB10 (thymosin beta 10)
- CTNNA2 (catenin alpha 2)
- ISG15 (ISG15 ubiquitin like modifier)
- NTM (neurotrimin)
- POLR2A (RNA polymerase II subunit A)
- PDIA3 (protein disulfide isomerase family A member 3)
- LRRC4C (leucine rich repeat containing 4C)
- CTNNA3 (catenin alpha 3)
- GALNTL6 (polypeptide N-acetylgalactosaminyltransferase like 6)
- SIPA1L3 (signal induced proliferation associated 1 like 3)
- FOXP2 (forkhead box P2)
- UPP1 (uridine phosphorylase 1)
- ATP5F1B (ATP synthase F1 subunit beta)
- PARD3B (par-3 family cell polarity regulator beta)
- RAPGEF2 (Rap guanine nucleotide exchange factor 2)
- BIRC6 (baculoviral IAP repeat containing 6)
- MDK (midkine)
- NPAS3 (neuronal PAS domain protein 3)
- HDAC9 (histone deacetylase 9)
- ANK2 (ankyrin 2)
- RPS27A (ribosomal protein S27a)
- ANKRD12 (ankyrin repeat domain 12)
- HS6ST2 (heparan sulfate 6-O-sulfotransferase 2)
- RPL35A (ribosomal protein L35a)
- VMP1 (vacuole membrane protein 1)
- CCDC138 (coiled-coil domain containing 138)
- RBM20 (RNA binding motif protein 20)
- TENM2 (teneurin transmembrane protein 2)
- GPATCH8 (G-patch domain containing 8)
- THOC2 (THO complex subunit 2)
- PRKRIP1 (PRKR interacting protein 1)
- ARHGAP15 (Rho GTPase activating protein 15)
- SLIT2 (slit guidance ligand 2)
- STRN3 (striatin 3)
- PDGFC (platelet derived growth factor C)
- RSF1 (remodeling and spacing factor 1)
- NHSL1 (NHS like 1)
- ZBTB35 (zinc finger and BTB domain containing 35)
- BRWD1 (bromodomain and WD repeat domain containing 1)
- MPP2 (MAGUK p55 scaffold protein 2)
- MARCHF6 (membrane associated ring-CH-type finger 6)
- ZNF385D (zinc finger protein 385D)
- ATXN2 (ataxin 2)
- RPS6KC1 (ribosomal protein S6 kinase C1)
- EGLN3 (egl-9 family hypoxia inducible factor 3)
- CITED2 (Cbp/p300 interacting transactivator with ED-rich tail 2)
- AFF1 (ALF transcription elongation factor 1)
- CDH19 (cadherin 19)
- CSNK1A1 (casein kinase 1 alpha 1)
- RPL36A (ribosomal protein L36a)
- PCDH7 (protocadherin 7)
- HM13 (histocompatibility minor 13)
- RPL37 (ribosomal protein L37)
- TNFRSF19 (TNF receptor superfamily member 19)
- NXN (nucleoredoxin)
- GSE1 (Gse1 coiled-coil protein)
- RPS16 (ribosomal protein S16)
- RAB7A (RAB7A, member RAS oncogene family)
- FAM177A1 (family with sequence similarity 177 member A1)
- RPL8 (ribosomal protein L8)
- HERC5 (HECT and RLD domain containing E3 ubiquitin protein ligase 5)
- NCOR1 (nuclear receptor corepressor 1)
- HSPB1 (heat shock protein family B (small) member 1)
- FNDC3B (fibronectin type III domain containing 3B)
- CDK13 (cyclin dependent kinase 13)
- FOXO3 (forkhead box O3)
- RPL31 (ribosomal protein L31)
- PGPEP1L (pyroglutamyl-peptidase I like)
- RBMS3 (RNA binding motif single stranded interacting protein 3)
- ASTN2 (astrotactin 2)
- SRRM2 (serine/arginine repetitive matrix 2)
- ZFAND3 (zinc finger AN1-type containing 3)
- CSMD3 (CUB and Sushi multiple domains 3)
- LHFPL6 (LHFPL tetraspan subfamily member 6)
- RPS8 (ribosomal protein S8)

Set: LJI308_NCI-H661
LJI308 perturbation in NCI-H661 cell line (Tahoe Therapeutics)
